Set: NPSR1 knockdown 96h HCC515
Species: Homo sapiens
Database: Enrichr library L1000 Kinase and GPCR Perturbations
Set type: genes differentially expressed after knockdown, knockout, mutation or overexpression of the named gene
Resource: https://clue.io/

Up-regulated or higher (300):
NDE1, PFN2, TSPAN9, MYCNOS, NPHP1, DEFB1, CNOT4, RPL7, TUBGCP4, TAT, RPRM, SOCS2, MOCS3, SYP, LOC100134713, STIMATE, ELF1, RPS23, WRNIP1, HNRNPUL1, ATF7IP2, HMGXB3, SLC25A22, VWF, ENGASE,
PER3, PKDREJ, RPLP0, PAFAH2, POLR2B, RPS13, KMO, DCP2, RPS27, ITPR2, DLG3, AGGF1, CA5A, LZTS1, CD74, SHMT2, STX2, TUBB7P, LINC01565, UFD1, RPS18, PIAS4, CES1, MEAF6, DALRD3,
MRC2, DNAJA2, HLA-DOA, NCOR1, ELL, TLR3, AKIP1, ATP2B3, IGFBP5, SERPINF1, MED18, KCNA5, PPARD, MUC4, PRDM2, ZC3H7B, RAB4B, MORF4L2, CACNA1F, PPFIBP2, KCTD5, CD101, HFE, FLRT1, OGA,
TAF5L, ZNF480, ERC1, GPR27, CDK20, C11ORF48, ARMH3, DHX8, SLIT1, RPS24, HUNK, SLTM, DCAF7, TAF7, MORF4L1, RAD51, KDELR1, SLC1A7, ZNF576, MSX1, LMTK1, TAS2R4, CAMKK2, MOGS, PMCHL1,
GNL3L, CHAC1, NF1, RPL23A, WDR45B, BORCS6, FBXL18, HTR7, DDX52, OR3A3, IL18R1, RECQL5, PDE4C, MPZL1, OR3A2, TTF1, UBXN8, IL25, SYMPK, CLN3, ACE, NUBP2, MC3R, B4GALT1, LGI2,
P2RY10, TLN1, TMEM135, DYRK1A, NDUFS7, ATP6AP2, BCL7C, HAAO, MRPL33, ELAC2, RPS4X, DNAJA3, NPIPB3, APOBEC3G, PAFAH1B3, TAAR3P, IQSEC3, SNX3, MEX3D, CCT6A, PCDHA2, ZKSCAN5, NPDC1, PROC, ONECUT1,
THAP3, RREB1, GUSBP11, SPI1, IGLL3P, ZBTB40, WNT8B, RPS19, RPL32, C1orf35, GOT1, HUS1, ITFG2, RAD17, PDGFB, UBE3A, ITIH5, HMGCR, CCDC15, ROGDI, PGCKA1, PMCH, RASL10A, LOC644450, DENND2D,
TRADD, TMEM238L, CACNA2D1, NRF1, MARS1, VPS11, ADRA2C, ACTR10, CTTN, MINDY2, PNN, SSX7, RPL19, PIP4K2B, MYF5, CEP295, TNFSF18, TRIB2, DYNC2H1, SPHK2, TCF4, DNM1, BCL2, MFAP1, SLC34A2,
FBXL12, MARCHF3, PKNOX2, C9ORF38, GRM8, RGS3, NFKB2, ATP1B2, HLA-F-AS1, XRCC6, GZMB, COPZ1, UBTF, LSG1, HRH4, HLA-DRA, KIF14, HLA-DRB1, RBMS2, DGCR11, TRMT2B, KIR2DS5, FRY, GRWD1, HSPB1,
CEP162, EIF1, ZNF696, DYM, NPHS2, KIR3DL1, FOXE3, PIK3R3, CKLF, EXTL3, POP5, RAX, ESS2, H1-10, IGSF6, EEF1A1, RAB11FIP5, MTAP, QTRT1, PRRC2B, NPAP1, SMIM8, THTPA, P4HB, SAMD14,
TCF21, RRBP1, PTTG2, KRT19P2, OPRD1, ZIC1, DAPK3, SH2D3C, ARHGEF38, KCTD15, CARD14, KIAA1654, PITX3, MUTYH, SYT5, ARID3A, SART3, RPL41, CWC25, ATP5F1A, LCOR, HS2ST1, IL19, KHDRBS1, CYP2B6,
HOXC4, SCO2, FGFBP1, RPS6KA6, H1-6, XKR8, RALGDS, PARM1, ZNF221, C11orf58, TRGV5, IL17A, RANBP3, RPS28, MYH4, APBA1, SNX7, APOB, INTS7, SOX2, RPS15, SEC31B, ST8SIA3, DSCC1, OR12D2

Down-regulated or lower (300):
ZCWPW1, HTR4, RRAS, JADE3, PRDM5, MAP2K1, NR2F6, CNNM1, STRN, CC2D1A, TIMELESS, ABHD8, RAB28, KRT31, GOLPH3L, FHL2, CAPN11, HGH1, TXNRD1, ABCC3, RIPK2, GATA1, LOC100131298, BFSP2, NSUN7,
COX7A2, GPR132, STMN3, C8orf33, MARCHF5, TRPM8, KCNJ10, TACC1, LAMA1, GCC1, RAB40A, HTR2B, MS4A2, IGHA1, PRDM16, RELA, PCCA, RBM12, KMT2D, WIPI2, CACNB1, CLK3, EDAR, KDM1A, H1-1,
PRPF40A, CDKL5, GNB1, SEPHS1, ZNF292, LENEP, SPMAP2, YPEL1, MYH15, L2HGDH, SIRT5, RBMY2FP, SPACA9, SLC22A1, ASIC4, UBXN4, PHAF1, FDPS, METTL5, SMCP, UNC93A, PSMA3, MRPL52, PTK6, CATSPERG,
PRCC, REL, PELO, ETV3, SPACA1, GRIK4, ZDHHC13, SEMG2, IER3, ITGB6, ADSS2, LOC220077, EVPL, PHACTR4, TEX10, ESRRB, INSL3, RALGAPA1, ADAMTS9, ZNF16, TACR3, BUB1, GOLGA4, UPF3A, C1QTNF3,
DLEC1, MTNR1A, MMP19, ABTB2, AZGP1P1, MELTF, FLT4, SETMAR, OR10C1, SYNGR2, TTI2, PATZ1, SOS2, TFDP3, ABCF2, CAD, MSR1, PGAM1, TSC22D2, TLN2, NPHP4, GLB1, EFNA4, ARSL, EPHA1,
MIA3, GMPS, TP53AIP1, SCNN1D, CCAR2, SERPINE1, SAP130, KIFC1, LIMK2, ZNF467, EPB41L5, NDUFV1, GUK1, URB1, ACRV1, GID4, BCKDK, LOC730101, RHOC, SHH, DDHD2, FBXO24, BRF2, AKAP6, ZNF839,
MCUB, SOX14, PPEF2, CORIN, TSSK1B, OR2F1, CEBPG, PRPF3, MTA2, PHF3, GRIP1, MRPS15, FUBP3, PSEN1, PASK, LBR, MTMR4, IGF2R, CDC6, SCIN, ERCC6L, MPL, SPAG11B, MYO6, NPBWR2,
AKIRIN2-AS1, FSCN3, CRYZ, DIAPH2, DLGAP1, CSPG5, DR1, ZNF484, CYP51A1, GHSR, DNAJB14, OPA1, HDDC2, CPSF1, MTFR1, AANAT, ADAM7, SSBP1, H2AC25, ODF1, CKAP5, SAP30, SIRT4, USP2, PHKG1,
PLSCR4, DUSP6, SEC14L4, ABCC9, ST20, TCTA, KRT37, PEX7, FANCC, POPDC2, SSB, AUNIP, KRT84, DDX43, PP14571, WNT1, HRC, PCDHA5, PKMYT1, RGS7, ASRGL1, HCRT, GEMIN8, H2AZ2, SULT1C2,
TRAIP, MTCH2, ZNF142, PANK3, SRY, GADD45A, ASIC3, ANGEL2, PLOD2, NAA80, ATP5F1C, DBNDD1, SEMA4G, TNNI3K, PSMB2, MLLT10, FAM186A, HNF4G, HOXB8, PCIF1, NEUROG2, TMPRSS4, HS3ST3B1, AKAP3, KANK1,
ZNF205-AS1, LOC647070, OBSCN, SAMD4A, SEMG1, BMP8A, AGO3, RASSF8, AIRIM, OXT, ZMYND10, TRAK2, RNASE4, NFIL3, TCEAL2, BRD3OS, CYBRD1, SCAMP2, FAM215A, ACSM5, CHRNA4, RASA1, AGRP, PHLDA2, ZIC4,
RPL3L, ZNF3, TSGA10, SLC25A31, TSSK2, KIF11, DNAH7, AKAP4, SAGE1, POU3F4, NTN1, RGS13, ATP1A2, ANTXR1, MBL1P, GFRA3, CEMIP2, RXFP3, ABHD6, SLC52A1, KCNN1, CACNA1E, BCHE, BMPR1A, AGBL5
